INPP4A
Homo sapiens, Harmonizome dataset LINCS L1000 CMAP CRISPR Knockout Consensus Signatures

inositol polyphosphate-4-phosphatase, type I, 107kDa. This gene encodes an Mg++ independent enzyme that hydrolyzes the 4-position phosphate from the inositol ring of phosphatidylinositol 3,4-bisphosphate, inositol 1,3,4-trisphosphate, and inositol 3,4-bisphosphate. Multiple transcript variants encoding distinct isoforms have been described. [provided by RefSeq, Aug 2008] (NCBI Entrez Gene Database, 3631)

Link: https://ncbi.nlm.nih.gov/gene/3631
Set type: gene perturbation
Association: gene-gene associations by differential expression of gene A following perturbation of gene B
Measurement: gene expression by L1000 assay

Increased expression (250):
FGFR3, AKAP8, CXCL14, BEX1, HOPX, INSIG1, SPINK1, DNAJA3, POLE2, PDGFRA, RPA3, ABCD3, MYBL1, GSTA1, ID1, THY1, NRGN, ANP32E, PRDX2, SIRT3, SLC37A4, ACSL5, PHACTR2, TIMM22, ZDHHC6,
DCXR, ANXA5, LRRC15, CDKN3, CEBPA, MMP1, DACH1, NPTX2, KIF20A, GGH, DPYSL3, KIF11, CDC7, MELK, ASPN, TXNDC9, NUSAP1, RXRA, HELLS, SUZ12, ACAT2, PCK1, PRDX3, CIT, TXLNA,
SRP9, TCEAL9, GTSE1, CEP55, AURKB, ENG, NEMP1, MDFIC, PAK1, VCAM1, E2F8, MTA1, OIP5, NSD2, GZMB, TMEM106C, ANPEP, ALB, COMP, LAMP5, DLGAP5, NFATC3, MAD2L1, CDH11, FBXO5,
HADHA, TMEM14A, THAP12, SEPTIN10, SLC47A1, TEX30, LMNB2, IMPA2, CREB1, TMEM38B, CRLF1, GPSM2, TMX1, SPC25, FKBP11, ESR1, PPA2, TOB1, KCNE4, ITGB3BP, AKR7A2, MPHOSPH9, PDE10A, DEK, LGR4,
ASF1B, RIDA, WASHC4, COL11A1, MRPL13, TIMP3, SLF2, FAM3C, BIRC5, CRYZ, MAT2B, MAPK13, MECOM, SLC16A1, PTTG1, AKR7A3, KCTD14, GSTM3, MAN1A2, SCD, NHLRC2, SUCLG2, CDKN1B, TECR, ADIRF,
PLS3, ITGBL1, COL2A1, GLO1, TMEM126B, STMN1, CCNE2, SLC39A14, USP1, RNASEH2A, COQ8A, CRIP2, CCNA2, CA2, HAS2, PIMREG, HMGB2, FST, KIF18B, TAF5, BGN, FSTL1, GAS1, CRIP1, PDGFC,
PAH, RAPSN, GLB1, DAB2, USO1, ARMC1, ENPP1, GET1, APOA1, ADD3, CCDC92, NR1D2, ISOC1, LARS1, HAPLN1, MDC1, CD9, VBP1, RBX1, NAT1, P4HTM, ATF1, EDRF1, APOA2, GAA,
PLA2G4A, MEX3D, ZDHHC13, PKP2, PRDX4, RANBP1, DCPH1, FKBP14, MNAT1, TFDP1, NME7, NUDT1, NPR3, DCK, CKAP2, CHI3L1, FABP1, CLC, DMAC2L, UBE2V2, CD69, ADK, SRGN, TPSAB1, SHLD2,
HNRNPA3, ARL6IP1, TRAM1, LAPTM4B, ALPL, DYNLT1, PTGER3, SERPINI1, LEPR, KIF15, PCSK6, EEF1E1, C2orf68, PAXIP1, FUBP1, TMPO, CCND2, PANK3, GSAP, NHERF1, ASPM, HMGB1, AKT1, ATAD2, MST1,
KYAT3, NSMF, RPS5, DNA2, GALNT1, CCNF, PSRC1, CGA, NEIL3, PRKDC, SHMT2, CPT1A, PDCD4, NUP160, GAMT, FGG, FANCG, ACYP1, PEX2, SNX7, P3H2, THAP11, APOC3, GBE1, PTPN13

Decreased expression (250):
LTF, GPRC5A, APOD, KYNU, PROM1, RND3, RARRES1, TCIM, IFI27, LCN2, TNFSF10, H2BC5, CXCL8, AKAP12, TACSTD2, MX1, ISG20, CRYAB, FCGBP, PRAME, RRAGA, C3, GALC, TNFAIP3, OXTR,
IER5, HSPA2, MGP, CSTA, ATF3, PRPF4, LGALS3BP, IRS2, NEBL, FOSB, MMP7, RRAGD, IGFBP2, SFRP1, CYP4B1, TPD52L1, NRCAM, PIP, SLPI, FGF13, RELB, FXYD3, MTUS1, LAMP3, ACTG2,
TGM2, UCP2, GEM, KRT19, AREG, H1-2, MT1X, AQP1, MGLL, SCD5, TFPI2, SLC7A7, RGS10, OPHN1, HSPA1A, HSPH1, MVP, MAL, ALDH1A3, VLDLR, BIK, ANXA1, GABRP, GPM6B, ZMAT3,
KLHL24, GALNT7, H2BC12, NRIP3, ALOX5AP, NKX3-1, TSPAN1, BIRC3, TCN1, CSRP2, PMEPA1, S100B, TSPYL5, KRT81, ANXA3, ADAMTS1, SSBP2, STC1, HLA-DQA1, PADI2, CNN1, TRIM29, IKBKE, COCH, MSMB,
KRT7, TCTA, TFF1, LIMCH1, HMOX1, COBL, CDKN1A, CD59, MYBPC1, C1S, SLC5A6, MXRA5, FXYD5, IGLL1, WFDC2, PCDH9, CHRDL1, S100A9, LGALS9, STOM, KLF4, CNTN1, RTN1, SSX1, HSPB8,
UBE2L6, PSAP, AK4, SYNM, AKR1B10, YBX3, CX3CR1, LBH, BCL2A1, MYO5A, PNMA8A, ETHE1, TGFA, AZGP1, CTSS, OLFML2A, JUP, PPP1R15A, PFKFB3, IGFBP6, RCAN1, NEFH, TGFBI, C14orf132, GAS7,
SYNGR2, SRPX, FYB1, PTHLH, CD93, ALDH1A1, CSGALNACT1, AHNAK2, RNASE6, IKZF1, ATP6AP1, MSRB2, FHL2, IFI44L, NUDT9, TSC22D1, RNASET2, CFB, EPB41L3, OXA1L, IFIT1, DDR2, NRXN3, CAST, ACP3,
GYPC, NIBAN1, AKR1C2, LAMC2, INAVA, CHGB, YPEL5, FLRT3, OAS2, ALOX5, GPNMB, ERP44, PLBD1, GRIA2, CD163, TRIM16, CYBB, SINHCAF, DST, IFI6, PRSS23, POLDIP2, MCL1, DEPTOR, GALNT14,
LYPD3, H2AC6, CLTB, PTP4A1, PLAAT4, EIF5A, PHLDA2, CHI3L2, LY86, LAMA4, BCL3, CSRP1, TIMM9, QDPR, COL7A1, MT2A, KLF6, SNX11, PYGB, FN1, ADA, SAT1, CALCOCO2, ITIH5, SPON1,
ANOS1, GADD45A, LGMN, NTRK2, COG7, P4HA2, THSD7A, IGF2BP3, GABARAPL1, PIK3C3, CD14, SCGB1A1, FOSL2, ITGA3, NCKAP1L, SIK1, SLC12A2, FAM107A, TTC17, DHRS9, TMOD1, VSNL1, TNFRSF12A, PRNP, AGR2
